Gene list: CRCGN015_HEPG2_48H:K09
Species: Homo sapiens
Database: Harmonizome dataset Carcinogenome Chemical Perturbation Carcinogenicity Signatures
Description: trichostatin-a 1.11 um perturbation at 48 h in HEPG2 (Carcinogenome)
Set type: small molecule perturbation
Association: gene-small molecule perturbation associations by differential expression of gene following small molecule perturbation
Measurement: gene expression by L1000 assay

Increased expression (1000):
PFKM, PIK3CA, ST3GAL5, APOBR, APOL5, CAMK1D, KCNA1, WNT7A, ARHGAP22, CRYBA4, ICAM5, SRI, DOC2A, CABP1, NALF1, HTR6, GPR132, LDHB, PTPRN, NXPH4, REM1, KCNC4, JHY, NGF, OR3A3,
CYB5R1, SLC2A4, LDAF1, TMEM40, ZNF415, CA7, FUT1, PDE1B, MSI1, TP73, IL25, NFATC4, GPRC5D, OR10H3, TRIM13, DNAI4, SYP, ZBED2, ARL4C, NME5, ASIC4, CRYBA2, VENTX, FOLR3, GPR162,
ADGRF1, OAZ2, ANKRD37, DPF1, FRMPD4, CACNG3, ACR, SEPTIN5, RPS6KA6, AIPL1, TAS2R1, OPRD1, CLDN7, PRDM12, PIK3R5, PPIL6, DNALI1, EGF, DOC2B, KRT83, SSTR3, PRKCE, NPY4R2, FKBPL, ENTREP2,
KLK5, FAM90A1, CEBPD, ARMCX4, TAGLN3, RIMS1, SLC27A6, HPCAL4, WNT6, ATRNL1, PRSS23, PRSS16, CACNB3, LRRC49, KISS1, PRKCG, AMIGO2, IL36R, CRYBB1, TULP2, BMP10, PRSS50, BRDT, RASL10A, SLC9A3,
INSL5, IL1B, LDOC1, RTL8A, KCNJ5, LINC02210-CRHR1, RUNDC3A, KIF26B, CRYGB, GIPR, NFKBIL1, PRAMEF13, CCDC33, PDHA2, MAMLD1, KIAA1614, PDZD7, S1PR5, CEP15, ZNG1A, H2BC17, CDC50B, ARPIN-AP3S2, H2AP, H2BC11,
GFRA4, CCDC71, GPRIN1, DYRK1B, CMKLR1, SLC7A4, DUSP11, ADAM30, GHRH, SLC5A2, ADCYAP1R1, TYW2, PDE6B, GPR176, PRR15L, DRC11, FGF5, TSKS, KRT32, BSN, PRDM9, CARD14, PGK2, DGKB, IL12A,
NEK11, FOS, ASIC2, TSPAN12, ARHGEF9, FFAR3, MSRA, HOXC5, GPR63, H2BC12, CSRNP3, EDN1, KCNJ4, NPFFR1, ADAM8, ZFPM2, TAS2R3, ADRA2B, INSRR, PSORS1C1, PITX3, OR10J1, CNGA1, GFM1, BRSK2,
BBS9, JPH3, GPR75, PGM5, PTGS2, GUCY2F, AGAP2, ZNF671, PIBF1, CRYM, CDKL3, TANC2, CACNG2, SARM1, CCL7, TAF5L, ZNF34, UBE2L6, FAT2, CHD6, KLK1, KLHDC8A, MUC1, DRD1, HSPA2,
ETV2, TICAM1, PHKG2, PTGIR, GHSR, IQSEC2, CTBP2, PACS1, GRM5, AANAT, KCNA10, OR7A10, HHLA1, EMX1, TAAR5, CRELD2, TEF, NOVA2, RPL39L, GNA15, IFNAR1, RASAL1, PRKG1, USP29, LARP6,
ZPBP, FAM153A, TRPC4, CACNA1C, GJA5, BNC1, RIMBP2, NACAD, KCNQ4, HDAC9, DAGLA, TSC22D3, HIGD1B, BEST2, RLN2, GCNT4, MAPRE3, CHRM5, TMEM223, DIRAS2, CELA2B, PPP1R13B, NDUFAF5, DNAJC17, NXPH3,
CLDN14, B3GALT5, NHERF2, ST6GALNAC5, TEX13A, IAPP, VAV1, TFDP2, AVPR2, SATB1, SLCO3A1, SLC1A7, TMPRSS6, S1PR2, BTBD8, CDADC1, TNFAIP8L2-SCNM1, TERT, IL1A, SPEG, ARC, TRHDE, OPN1MW3, PNMA8A, PLCH2,
SUPV3L1, PTK2B, MOGAT3, KCNQ3, TRNAU1AP, SHCBP1L, AMH, SIGLEC8, PRKN, WDR7, MMP2, NR5A1, PMFBP1, RIMS3, OTOR, SCN4A, RUSC2, CLBA1, ZNF221, NXPE4, ZNF467, DRD5, TCP10L, HROB, AP4M1,
CCRL2, EID1, PCDHGA9, MAPK11, IFT27, TPBG, PTPRT, CRYGA, ARMCX5-GPRASP2, SNPH, TSHZ2, CALHM2, PARM1, RSPH14, DNAH6, RARG, EFNB3, MS4A12, INS, KIAA0319, TUSC3, CSDC2, OR12D3, IL1RAPL1, BEGAIN,
THSD4, ACTL6B, GUCY1B1, KRTAP5-3, KCNMA1, RFX1, NECAB2, SPON1, DNAI1, PLA2G2F, DNAH2, TRIM11, ATP11B, SLC4A3, CDK5R2, ZNF250, MAP4K2, CINP, BAIAP3, GRPR, BRME1, POU6F2, PITPNM3, IFNW1, AQP8,
GNAT1, PCLO, LOXL1, A4GNT, AJAP1, EGR4, GPR15, DTX3, PNMA3, KIR3DL1, ARHGEF4, IL23A, SPATA6L, CHRM4, FMNL3, AMHR2, ALX3, ARF3, EXOC6B, DNAJB5, LIN7B, AP3M2, ADGRB2, SPEF1, PDYN,
IL12RB1, SCN8A, ST7L, IQGAP1, RHEX, MROH7, FOXG1, RTP4, FGF16, OR3A2, HUNK, NTNG2, ST8SIA5, CALCR, TRIP6, KLHL12, TNNT1, LRRN2, SLC9A2, IL1RAPL2, STXBP5L, B3GALT4, JCAD, HSPB3, MSH4,
PAQR5, MARK1, ARL4D, RAB6B, TMEM143, BARX1, EFNA2, GABRA4, CCDC169-SOHLH2, ZSCAN9, GPR68, KIR2DS2, EPHB1, CPSF4, NPAP1, EHF, TPSD1, GRIN2B, SIGLEC9, IFT56, SSBP2, ROBO3, ITGA8, NOS1AP, BZW2,
TSNAXIP1, CAV1, AK5, ATOH1, CHST4, ZDHHC13, ETV7, GALNT8, NYX, ZNF35, MYH15, GJA8, RAPGEF4, PID1, SYN1, RNF17, MTMR10, CDH9, SYN2, ANKRD6, GUCA1B, MLF1, SMIM40, NIT1, LFNG,
PEA15, LOC102725023, ZNF215, CABP2, THRB, VWA5A, APBB1, SLC34A2, HFE, NME7, SPRYD7, MOCS1, RAB3D, WDTC1, ENTPD3, H2BC21, EMILIN2, PPOX, PAPSS2, PLAU, GK2, ADAM29, SERPINI2, CD9, MEAK7,
CD101, TAS2R13, MYO16, NCR3, PCDHGA11, TRHR, CYB561, SAMD14, TRPV5, POM121L2, HCN4, TBXA2R, SCN2A, PDE6A, GHR, MUC3B, SLC34A1, KIR2DS4, TNFRSF13B, TBX4, SCN3B, DUSP21, INA, CNPY4, SLC15A3,
MYO15A, IRF6, OXT, PRMT8, KCNJ1, RASL11B, DRD2, PSENEN, ZIM2, UGT1A8, KCNJ9, BCAT2, WDR62, ATP2B3, HTR1E, SERPINB2, BEX4, MAPK8IP2, SLC24A4, AGPAT4, IGFBP5, WNT2B, XDH, KIRREL1, GPR6,
RHBDL1, CLEC5A, H1-2, FSCN2, OR11A1, NCS1, LGALS13, CHRM2, PARD6A, RAB3A, ETV3, CAMK2B, MAP3K7CL, PHEX, SLITRK2, CAMKV, KRTAP2-3, CAMK1G, PDCD1LG2, SSX1, OXCT2, ZNF701, CCT8L2, TDRKH, CLXN,
SLC25A4, GNGT2, GPR21, RIPK4, HESX1, INHA, NEUROG3, DGKI, TULP1, FGF22, PRRG2, FAM246A, RAB36, PVRIG, MMP27, LRRC32, NIPAL3, RBP3, CFAP46, ALLC, WDR91, TMEM265, OR3A1, INPP4B, NRDE2,
ARHGAP33, OR1G1, DYNC2H1, PAX1, PTPN6, GPR173, PTP4A3, CRX, CA5B, DSE, SEPTIN4, UBR7, ATP8B3, PAOX, SLC8A2, MGAM2, TDRD12, SDK2, RAB33A, PIGR, SV2A, SEMA7A, OR1A2, ELMO3, GJA3,
MPPED1, ZNF821, GRM7, CAPN1, MOB3B, SACK1E, IQSEC3, B3GALT1, JMJD4, CDH22, PHF13, TLR3, NFIX, CHRNA6, FEZF2, KCNB2, CALY, GLI2, OCM2, MAP3K13, HOXD12, CETN1, CLEC10A, HCRTR1, TUBA3C,
ZNF239, ARL15, RGS14, MLLT1, FNDC8, IRAK4, VTCN1, GRIN2A, PRKAR2B, INHBA, SCN2B, TACR3, LILRB5, DKK3, H2BC9, H4C7, POU3F3, CLDN3, DNAAF11, TTC9, OR2C1, PAX4, CNKSR2, KIF24, WHR1,
EHD2, OR2H1, HOXB8, NR1H2, CFAP43, PLEKHH3, SEMA6B, ACTL7A, H2BC3, LIN37, TTYH1, OVOL2, ADAMTS12, NRGN, HRH3, SST, SLC8B1, NOTCH1, ANO2, TNFSF8, LYZL6, MMP23B, SLC22A13, TLL2, SPATA17,
PCDHA3, DNAH9, SLIT3, CHRNA4, PILRA, CRHBP, TSSK1B, MYO3A, TAB1, NT5E, GJB5, CD22, AKT3, SLC22A14, PCDHA10, KCNH1, ARL3, BACE2, MIMS2, UBQLN3, VPS16, GPATCH2L, NKX2-5, KREMEN2, GRIK4,
PLSCR2, CCDC87, PLD3, GPRIN2, PNLIPRP1, OBP2A, GBX2, KCNQ2, FKBP6, SORCS3, HSD17B1, ADAM11, FOXL1, TXNL4B, FSD1, RAB43, ZNF343, XCR1, KCNB1, PAPOLB, H2BC15, GPR32, ARHGEF38, VPS35L, OPN1SW,
NPHP1, PPM1E, IZUMO4, OTUD7B, CREBL2, DENND2A, THEMIS2, PPEF1, GAGE1, IFT57, GPR137, SOX1, CCIN, GALNT14, HSFX2, TLN2, DOT1L, TTLL7, FAABTP, CCDC134, UCMA, KCNJ14, OR2W1, AIFM2, POU3F4,
SEC14L4, COL19A1, RNASE12, OR1E1, GRIK3, ZBTB3, NR2E3, STIMATE, RAPGEF3, NIPSNAP3B, FGFBP1, C5AR2, IMPG1, NPTX2, GPC1, BUB1B, SNAPC4, SSTR4, KLK14, CFAP45, MCHR1, IFT54, ADAP2, TARS2, KCNIP2,
PLA2G7, TBX2, NTRK1, SLC27A3, BET1L, FOXL2, DNM1, RXFP3, ZNF93, PHF24, SOCS2, FSHR, IL19, ZNF175, HDHD5, OR2H2, BTG4, PCDHGA1, MAGEC3, KIF1A, FRMPD1, LIMD2, GABRD, ZNF155, UTF1,
WRNIP1, PCDHB8, CD200R1, DLGAP2, AGTR2, DIPK1A, TEX30, GPR37L1, OR7A17, CXCL2, APOBEC3G, MSR1, CHN1, CISH, GBX1, IGSF6, MAP7, NCF2, CLIP3, TUT1, TMEM231, AMBN, KCNE1, TCP11, TRIM3,
ELL, MAPK4, EML2, MED25, B4GALNT1, CLDN9, SCN3A, GPR25, TMEM8B, ACTL8, PKDREJ, SYNPO, HOXD13, SPATA31A3, HAPLN2, MIER2, MSTN, ACVRL1, UCP2, IFT140, KRT5, ZNF688, GJA9, TTC23, PDGFRB,
NCR1, CELF3, FBXO41, PAX8, RNF186, SNAI2, UNC13A, NCALD, AMPD1, MYBL1, VSX1, AICDA, SNCB, GP9, PDE4A, CIBAR1, ARSJ, DPYD, ARHGDIG, CFAP69, SCRT1, CDH8, LRRC36, PLPPR4, HABP2,
E4F1, MYF5, ACTN3, SPIN2A, TTC22, BCORL1, ELAVL4, GCG, ADAMTS8, TBCEL, SLC22A17, SMCP, SLC28A1, PGBD5, TRPC6, CYB5R5, ASIC3, IL9R, CAPN11, TSPAN5, SCRN3, SPI1, SPTBN2, CAMK4, CNGB1,
IFNA5, PPARD, HOXB1, SPATA7, CACNA1F, ATP2A3, PTGDR2, PARP8, PREX2, PTGER1, EFCC1, ZNF350, ST8SIA3, SOSTDC1, FJX1, CAB39L, LHX3, CRMP1, KLK15, ZNF623, RIMS2, CPTP, OR2J3, FGF3, EPX,
CORO1A, NPBWR2, CACNA1E, GSG1, CMKLR2, CDCP1, PRND, DNAH17, MC3R, TSPAN2, GAGE8, ZNF500, SLC30A4, GNG13, PYY, NDST1, CAPN2, CRIP2, HOXD3, KRT35, NVL, TNFSF9, ELMO1, RORC, SMPDL3B,
DIPK2B, FRMD1, DUSP4, ELAVL3, CHRNG, GNAT2, CYP11B2, CCNA1, CYB5R2, SLC17A7, INPP5K, CLDN8, ZNF835, DRP2, COQ8B, HOXD11, PROP1, CENPO, TCEA2, PDE12, WFDC2, ZNF214, ADM2, H1-3, RAD21L1,
FGF23, GHRHR, FNDC11, CXXC4, MLNR, SLFN12, IFNA1, EPS8L1, CCNO, AFAP1, FAAP20, CDKL1, SLC22A2, MRNIP, SLC1A6, PTGS1, CNGA3, TREX2, ADCYAP1, EXTL1, BICDL1, PLA2G1B, PRSS22, HTR1A, HAND2

Decreased expression (1000):
RPS4Y1, ANXA5, ALDH1A1, RHOB, ETFB, S100P, APOH, APOA2, HMGA2, APOB, AHSG, C5, APOA1, ITIH2, NFIL3, PPP2R3C, AGMAT, PCBD1, LYZ, SEC23A, APOC3, SLC5A6, CEBPA, GPC3, NME1,
GDF15, PYCR1, MGST2, ANKRD10, AMBP, KDM3A, MAP4K4, ASPSCR1, RBP4, MTTP, ABCC2, ORM2, COL9A3, SERPIND1, MRPS2, WDR43, IBTK, EML4, FXN, ODAM, HPD, MCUR1, APOE, ORM1, CD320,
PRPF39, SERPINC1, SCAND1, OXA1L, ARGLU1, ACY1, NCOA4, PROS1, RSAD1, IGFBP1, SLC43A1, CHPT1, PLOD1, HLF, USP8, B4GAT1, FKBP3, ADI1, MRPL19, MBNL3, GMDS, VIL1, MRPL46, APOC1, NEMF,
PEBP1, MTPAP, RPS6KA3, RELN, RAB4A, EHBP1, FGG, HERPUD1, AKT1, PSMB5, ANKRD17, FBXO7, ABCG5, SSR1, PTCD3, MCM3, UQCR10, CPB2, ZNF518A, CDK4, PLK1, ANP32B, A2M, CSK, RNASE4,
YTHDC1, SSUH2, DUS1L, F5, TLE1, APOM, BLVRA, THAP11, ASGR2, CSE1L, FBF1, SESN1, PPM1D, CTSH, SERPINA7, TPX2, EIF1AY, ARL5A, QDPR, PLIN2, SLC35B1, RPS27L, STK25, SREK1, SRP54,
PROM1, SEC61B, IL17RB, NCK2, PUM2, GALE, REV3L, SLC27A2, HADHB, CLPX, NCBP3, CASP7, RPIA, CNPY2, ASGR1, IQGAP2, SAA4, DDX5, HACD2, HKDC1, ABCE1, EZH2, TRPC4AP, DMAC2L, PECR,
SCFD1, SULT1A2, MEX3C, A1CF, WDR33, RPRD2, PGC, CHMP4B, CRYZ, PDE3B, NUBPL, CRYL1, CHD1, FGA, SIAH2, RNF220, MEMO1, MRPL12, RBM39, DNAJC9, RNASE7, DCXR, RETSAT, PHKB, CHKA,
EAPP, PPM1H, P4HB, ENOPH1, PSMA3, PIPOX, YME1L1, ZDHHC6, LRPPRC, RPN2, PRPSAP1, ATAD2B, PDZK1, CMPK1, TGFBR2, PNN, COMMD3-BMI1, CNDP2, TRIAP1, FABP1, CASC3, ASCC3, SLC35D2, KIF5B, SEC24A,
JMJD1C, VAT1, PREB, TRIM26, ANG, TIMM13, EDF1, NACC2, FGB, PON2, RPL36AL, EMC8, UBP1, TIMM9, UQCC1, TXNDC5, SEMA3B, HSPE1, PCYT2, TFB1M, GCFC2, PMPCA, WDR12, TIGAR, DHRS11,
AUH, HEATR3, COX5A, MATN3, CIDEB, KDM5D, MRPS7, SERPINA3, MARCHF7, NR0B2, SULT2A1, YIF1A, SLC17A9, GAS2, LYRM1, PABPN1, VDAC1, TIA1, DDX3Y, ZNF189, CCT7, STX17, AFG3L2, SLC22A3, KIN,
RBM10, PHYH, GCSH, NOL8, POLR3E, UCKL1, CSTF1, SCRN1, GRSF1, MRPL23, DKK1, CLCN5, CEBPZ, ATP5F1A, AIMP1, NQO2, ATP7B, NAGPA, SNX5, SLC19A2, PIEZO2, NPR2, MAP4K3, CYP1A1, AKR1D1,
GOLPH3, ZCCHC8, MRPL3, ECD, FLVCR2, DUSP9, LRP5, GGNBP2, SCAF8, RDH14, TUBG1, ZMYND11, COCH, CCNA2, IST1, MZT2B, PSMG1, FRS2, ATP6V1G1, BST2, SAC3D1, SDR39U1, TARBP1, NHERF1, C1GALT1,
SPOP, EIF4E, FOXRED2, BMP4, NME2, CARS2, PCBP4, APPL2, SEC16A, EIF5B, SOAT2, STOM, COQ2, MAGED1, SUPT16H, YTHDF1, CRLF1, DHRS2, NNT, UBB, SLC25A13, TF, PRMT5, PAK1IP1, SBNO1,
FOXK2, CD99, GOLGA4, LYSET, SLC35H1, KRR1, DMAC2, NDUFB1, ANAPC1, HGD, UTP18, ETNK1, CFI, SPPL2A, TJP2, UQCRC2, RPP38, UPF2, ID2, IGF2R, ANKRD40, MBIP, DDX1, UBA3, PPP6C,
TM9SF2, IPO4, MTO1, TMEM135, PPP2CA, CST3, CCDC85C, RBM14-RBM4, ENDOG, RBM6, SEH1L, RPS27, DPH2, SLC7A6, NT5DC2, VTN, NSMAF, STAM, MCM5, NEDD8, TBC1D4, TSTD2, HNRNPR, F7, POLA1,
ACSF2, TMEM214, ALDH18A1, ATP5PD, CEP76, FBXO2, ISCA1, UGDH, ACSS3, CNNM3, MCM10, FTL, MZT2A, ACIN1, KMT5B, ASCC1, SMCO4, CTSA, UBIAD1, IDE, SPTLC1, ACP6, GLRX, CNIH1, NIPSNAP1,
HDDC2, PLAC8, GK, AKIRIN1, THUMPD1, HADHA, CEMIP2, SACM1L, GIPC2, SMIM10L1, OGFOD1, TXNDC9, UBC, ZBTB35, BRD3, KIF1B, ASF1A, DHX29, MARCKSL1, CAPN7, ZBTB24, IGFBP4, YTHDF2, RPS26, URM1,
PPP1R8, HDLBP, ZBTB11, CH25H, FCGRT, TMEM185B, ENTR1, YRDC, LOC112694756, GOLGA6L9, SLC2A8, CRY1, TRAPPC2L, TUBD1, ASXL1, RPS15A, PYGL, KIF20A, ERBB3, SOCS6, TKFC, AZIN2, KAT7, ARID4A, SORD,
SMYD5, ASDURF, SEC31A, GORASP2, NAE1, SKIC3, ISCU, RPL27A, TESC, COLGALT2, POLDIP2, CTPS2, ACOT2, LOC124907782, RANBP9, ZNF556, YAP1, ARFGEF2, PDSS1, RPS13, SCCPDH, TENT5A, TCERG1, PSMA6, HSD17B11,
MICU2, BCLAF1, TIMM23, PCK2, NME4, GAA, GNPAT, TOP2B, CCT3, PPM1G, MAPK6, SERBP1, ACSL1, TMED7, DNAJA2, ASAH1, SRSF3, KRCC1, AP5M1, MBL2, RPS29, ATP5MC1, RIOK2, RPS27A, WAPL,
SRSF6, ATP6V0E2, ARL6IP1, SERPINF2, SIGMAR1, MMD, MTUS1, RBBP6, CYP27A1, RANBP2, GMPPA, EMC6, CHSY1, VCP, DECR1, DECR2, MED17, HACD1, CCDC59, DDX56, IGF2, ABCB4, ABCA5, POLR3D, GLT8D1,
SERPINA10, TNFRSF10B, GALNT2, TXLNA, DDB2, ACTG1, CDR2, TM9SF1, MAP3K4, PALB2, CDK6, CLOCK, ALG9, FASTKD5, SUMF2, TSPAN14, SPHK1, ZNF443, NUBP2, RTRAF, OGFOD3, PHGDH, ALG8, UGGT1, INTS13,
VPS54, CPPED1, DET1, GDI2, ACOX1, NAA35, KRT10, HAPSTR1, TMX1, SIRPG, ATMIN, SLC38A10, CCNJ, SEC13, PFDN1, CARM1, TTC38, ATP1B1, SECISBP2, COA3, GADD45GIP1, DENND5A, TLCD3A, LCMT2, ABCB1,
MPST, RTCB, GLDC, LCAT, PDF, SEPHS1, TM4SF5, RPL35, YARS2, DAAM1, B2M, ECHDC1, RNF144A, PFAS, ZMPSTE24, ASXL2, ZBED1, DAD1, MSX1, TM9SF3, RPS12, ADGRG6, STAU1, RMND1, TRAM2,
CLTC, RIOX2, LAMB1, LGR4, GCH1, HNMT, SMG8, DNMT3B, NISCH, IARS2, HMG20A, RPL39, LUC7L3, ESF1, CORO1C, ARHGAP12, TMED3, CPVL, TBC1D8, HSPD1, KPNA2, CNOT9, SLC25A2, HNRNPF, FKBP10,
HNRNPK, SUCLG2, CLPB, DNAJC10, SLC25A46, STAMBP, ATG9A, SIRAL2, MED23, E2F6, SPAST, ZMAT3, CPNE1, SNX24, MTG1, TMEM123, SMCHD1, SAR1B, DOLK, APEX1, ZNF593, NINL, MCM9, NUDT9, IL22RA1,
ARID4B, ERAL1, GNL3, QPRT, UPF3A, FNBP4, POLR2B, JPT1, EEIG1, LARP4, GSTT1, HNRNPDL, UXS1, APMAP, RPP40, ATP5PF, AXIN1, CYBA, ACTMAP, NRBF2, PHB1, SLIRP, MIS12, PCF11, FGL1,
NEK9, PTER, RNF103, SERPINF1, SEPHS2, UCK2, MMP24-AS1-EDEM2, SPATA20, ADPGK, RPS25, ZHX2, S100B, IRS1, GATD3, NPLOC4, ZNF652, NSMCE4A, DHFR, PRP4K, SECISBP2L, RBM7, PIGB, PPIG, CD164, LBR,
SPTBN1, TYR, MRPS16, MYO5C, NCOA6, APRT, LAIR2, GYG2, CMC2, ETV4, ATXN7, SERINC1, ARID3A, PIP5K1B, PRC1, TRAPPC12, COX15, SACS, PARP4, PPP4R3B, MRPL35, STX16, DSN1, GCNT3, USP14,
GUF1, HSPA5, MPHOSPH10, HSD17B12, ADH6, RPS8, MGAT4A, NANS, MRPL58, AHCY, ARL10, DAZAP1, RRN3, SHCBP1, RBM25, ECHS1, SMPD4, ELOVL2, TNFAIP8, DCPH1, MRS2, GTF3C3, TGOLN2, EHHADH, RPS23,
KANSL1, CCNG1, USP1, GALNT1, SH3D19, NIP7, SNRPD3, SNF8, MTR, SRPRB, BAZ1A, CEP85, ORC6, PRDX1, MEP1A, ERLIN1, TMF1, SLC25A10, FER, KIF14, IKZF5, PLEKHB1, RPS17, IMPA2, USP7,
CDPF1, TTC28, MUL1, RPS3A, MTIF2, PMF1-BGLAP, CTCF, ATP5MJ, JARID2, RALGAPA1, FBXO11, GTF2H5, C2CD5, NECAB3, BZW1, DCTN5, CA5A, MTCH2, DLGAP5, SGSH, TSPAN6, DONSON, MRGBP, SP3, C4BPB,
BLTP3B, ZNF761, KANK1, VDAC2, PHACTR2, ENTPD6, BMS1, SLC2A2, TGFBR3, COASY, AURKA, GPX2, TAF11, NARS2, CENPN, LAMC1, ITIH3, KDELR2, RPS19, WAC, REXO4, EPB41L2, TRMT11, HMOX1, SAMM50,
FAM169A, UBFD1, RPLP0, LRRC20, ZC3H7A, STRN3, ATP5MC3, NDUFAF4, SEC11A, GTPBP6, CDC6, TSPAN3, CHD1L, PHOSPHO2-KLHL23, CEP43, TTF2, ACSL3, PAICS, SAE1, FPGS, BIRC2, ALDH9A1, NPC1L1, DDX18, GSTO1,
UTP20, NETO2, HDAC1, TBC1D16, FAM20B, GID8, LIN7A, ANAPC5, ATP1B3, PTPRG, PITRM1, RCBTB1, SRSF2, BCAS3, INPP5F, ALDH4A1, PIGF, CNRIP1, NUDT18, GTPBP4, SLC39A4, DEK, TPT1, U2SURP, SOAT1,
SEMA4D, XPA, MRPS35, MAT1A, HNRNPA3, CENPA, SLC41A3, ARCN1, SS18L1, TSR1, SELENOP, HNRNPA2B1, DHCR7, UBE2G2, NDUFA8, RPS6KB1, MERTK, NFE2L2, PRDX4, PSME2, MUTYH, CAMKMT, SLC22A5, NEDD9, CPNE2,
FABP5, RPL37, CCDC6, ZDHHC7, ITPRID2, POTEF, FAM50A, FAM8A1, RNMT, PARN, TOX3, MAK16, OTUD3, NDUFA1, TAF1D, RPL9, KRABD4, CBFB, PAQR3, ARFGAP1, DNAJC5, RAB5IF, HNRNPM, GOLGA1, TBX3,
UQCRH, SCML1, SERINC5, CDCA3, DENND10, DIXDC1, KPNA3, TFF1, SEMA3G, RMND5A, PLIN3, AKR7A2, RCOR1, HIBCH, RBM15, GPATCH8, LYRM4, KIF2C, CCNB2, SHOC2, TOMM6, SRSF10, CEBPG, SOBP, DCPS,
PSME1, KCTD3, CAPNS1, EXOSC8, NRIP1, SNX17, MRPL39, TSKU, TMEM184C, TTC31, SNRPG, DBF4, CTSG, ROCK2, NDUFC1, CHCHD3, TBCA, IVD, RPL4, RPL41, RPS2, NPIPB5, POGLUT1, ADGRA3, CARMIL1,
PTTG1IP, KEAP1, FCHSD2, ALDH2, CYTH1, MLANA, ERH, CTPS1, G3BP1, SLC1A5, ATP1A4, CDC123, XPO1, CTNNAL1, IARS1, PCTP, TMEM33, INPP5A, DHRS4, PCCB, DLK1, SRMS, APLP2, HMMR, SEC61A1
